Gene set: ZNF85
Species: Homo sapiens
Database: Harmonizome dataset CM4AI KOLF21J CRISPRi Gene Perturbation Atlas
Description: zinc finger protein 85.  (NCBI Entrez Gene Database, 7639)
Set type: gene perturbation
Association: gene-gene perturbation associations by differential expression of gene A following perturbation of gene B
Measurement: gene expression by RNA-seq

Increased expression (257):
IZUMO4, BSND, PRELP, DEGS2, KRT27, UMOD, OR10A3, DUSP10, CCL5, WT1, KCNJ9, ASPA, HEATR9, ADGRE3, FAM167A, IZUMO1, GUCA1C, CFHR3, SIX1, FAM90A26, ZNF285, PDE6A, PDE6C, RASL10A, HTR6,
DNAJC5G, C11orf86, ARSF, REN, B3GNT6, TMC3, KCNU1, LVRN, NMUR1, ABCA4, OR6J1, SGCA, FGF9, PCDHGA12, SOST, CRYGN, OR5V1, FOXJ1, C11orf87, OTUD6A, POSTN, GUCY2D, TDRD6, C9orf152, MS4A15,
CELA1, MEIKIN, TMEM82, LRRIQ4, GRM6, CSNK2A2IP, KRT86, PKD2L1, TMPRSS4, ACSL5, LRTM3, MAGIX, KCND3, VSIG4, CSAG2, LRRN4CL, SOAT2, BNC1, CLDN14, ST6GALNAC1, TMEM278, PRR20G, CTXND1, IQCN, ARMH2,
CFAP107, GGTA1, ELFN2, GBP6, YIPF7, MCHR2, PXDC1, BEST3, ZAR1L, ANXA10, OR8D4, LCAT, C4orf17, TFPI, TLE6, PTPRC, GGT5, UBAP1, PCDHA7, RNASE4, TMEM236, SIM2, OR2A12, OR10AG1, PABPC1L2B,
SAA2, ATP2B3, TATDN2, OVOL1, CCR9, NPFF, C1QTNF1, CFAP45, TBX3, FOXD1, BRDT, DRD2, C2CD4B, LMOD3, KCNN4, COL17A1, PCDH19, RGCC, ANKS4B, KLK11, UTS2B, VSTM1, DRD3, CGB7, SLC6A12,
EGR2, KCNS1, AQP9, GCOM1, TIGD3, LRRIQ3, MAP3K19, OR1M1, ADAM7, CALHM3, SLC52A1, SLC17A8, TG, KLHDC1, KCNA7, GAS2L2, ETV3L, CEND1, SMPD1, SLC17A3, GJC2, GCNT3, MSMB, SLC36A3, ERVV-2,
LDLRAD2, EFCC1, SCNN1D, PDCD1LG2, PRSS33, GPR61, ZIM2, CTSF, SLC6A20, LHX2, TMPPE, MOS, CLEC1A, SPATA31E1, KCNK7, PHOSPHO1, BPIFC, BIN2, ZBED6, NAT16, TMEM86A, APOL1, KCNJ15, CSPG4, RGR,
STAB1, ACSS1, ZMYND15, TMEM132D, TGM3, DBH, MYF6, GFI1B, ICAM4, OXER1, KCNK10, EBF2, MMEL1, LPAR5, CNOT10, RASGRP4, FGF22, TTPA, RNF227, CENPN, DNAH6, RPL31, MARCHF6, FERRY3, FUZ,
TRPM6, PIK3IP1, ARHGAP15, LPAR3, KIAA0753, ARHGEF10L, AFAP1L2, PLK1, PPP1R17, IFT25, VPS29, RPP38, MUC22, NOTCH4, FXYD3, ZNF202, FAM110C, DLL1, STK32A, AARS1, SAMD10, CUEDC1, CASZ1, SPATA45, SATB2,
HABP4, CHST2, ELMOD3, MND1, KANK2, NR1D1, PSD4, RFC4, CRYZL2P-SEC16B, ZNF446, MACROH2A1, MPZL2, CD37, CRYGB, DENND6B, ZBBX, ALG2, ZNF521, AEBP2, MRPL44, RPL7L1, ELMOD2, DYSF, PACSIN3, REEP4,
KMT2C, MAPKAPK5, COQ2, DKK2, ATP6V0C, INAVA, BCLAF3

Decreased expression (106):
BTN3A3 DNAH2 SPMAP2L PSD2 DCST2 GNB2 RUNX3 CD7 SHC4 TBC1D28 BATF2 MCMDC2 TBC1D9 TP53INP2 SLC37A2 BRICD5 IGFL4 BTN1A1 WNT3A TSGA10IP AADACL3 FBLN5 RFPL2 GUCY2F CATSPER4
PARP10 TMEM233 CPSF3 P2RX7 RPA4 CDK20 ARSL SEC14L4 DRD4 ALOXE3 ENTPD3 CFAP141 ERFE EMCN KLF1 LOC124906010 OR52N2 ACP7 LGR5 BIK POLR2D CTCFL SLIT1 LEAP2 SLC7A6OS
ARHGAP30 MAK16 FGFR4 HSD17B11 SP2 RHOT2 ACACB EHBP1L1 GPM6A TEDC1 SGO1 CCDC120 METTL25B KCTD11 CD248 CRYBA4 DYNC1I2 KMT2A MAN1B1 METTL27 CLEC4A MROH7 DUSP14 NEFM FCGBP
H2BC18 CHST11 SPIN2A FXYD5 SLFNL1 ZNF585B THAP10 SPINK8 TMEM61 CCDC97 ZMPSTE24 SLCO1A2 ETFDH ZNF85 MKI67 FAAH BTF3 VPS28 AKAP11 LPAR1 AGER MYL6B TMUB1 UNC5CL CRYZL1
PYGL VPS16 AMDHD2 ZNF862 SPMIP5 AJAP1
